Organism: Homo sapiens
Source: Harmonizome dataset Carcinogenome Chemical Perturbation Carcinogenicity Signatures
Set type: small molecule perturbation
Association: gene-small molecule perturbation associations by differential expression of gene following small molecule perturbation
Measurement: gene expression by L1000 assay

Increased expression (6):
NFKBIE, ABL1, PDLIM1, TBX2, SYNGAP1, PLS1

Decreased expression (16):
CCNB1 PSMB8 PSMB9 PIK3C2B G3BP1 BASP1 CBR3 LOXL1 SDF2L1 LRRC41 FLCN STARD8 TCTA TNN BPHL SOX2

Gene list: CRCGN017_MCF10A.TP53.M_24H:B03
DMSO perturbation at 24 h in MCF10A.TP53.M (Carcinogenome)
